# MCF7 BRD4770 1ΜM 24H

Organism: Homo sapiens
Source: Enrichr library Sciplex Drug Perturbation Signatures 2025
Set type: genes differentially expressed after treatment with a drug or compound
Resource: https://jaspar.elixir.no/

Up-regulated or higher (500):
ABCA12, ABL2, ABLIM1, ACOT7, ACTG1, ACTR2, ADAR, ADCY9, ADIPOR2, AHCYL2, AHNAK, AKAP11, ANAPC1, ANKRD28, ANKRD50, AP2S1, ARF1, ARFGEF3, ARHGAP32, ARHGDIA, ARID4A, ARID5B, ARIH1, ARMC9, ASPM,
ATG7, ATOSA, ATP5F1B, ATP5F1E, ATP6V1A, ATP6V1G1, AUP1, B4GALT1, BABAM2, BAZ1A, BCKDHB, BCL2, BMAL2, BPTF, BSG, BZW2, CALM2, CALU, CAMTA1, CANX, CAP1, CBX5, CCAR1, CCND1, CCND3,
CCNI, CCSER1, CD151, CD46, CD81, CDC27, CDH18, CDK19, CDKAL1, CDPF1, CEMIP2, CENPB, CENPF, CEP135, CERCAM, CERS6, CERT1, CHD1, CHD4, CHFR, CLDN3, CLDN4, CLDN7, CLIC4, CNNM4,
CNOT1, CNOT10, COBL, COG5, COPE, COQ4, COX5A, COX8A, CPA6, CRY1, CSDE1, CSNK1A1, CSNK1D, CSRP1, CTNND2, CXXC5, CYB561, CYRIB, DDR1, DDX17, DDX3X, DENND4A, DHCR7, DHDDS, DIP2B,
DLC1, DLGAP3, DNASE2, DSPP, DSTN, EEF1A2, EFCAB14, EID1, EIF2AK2, EIF5AL1, ELAPOR1, ELOVL5, ELP2, ELP4, EPB41L1, EPB41L4A, EPN2, EPRS1, ERBB3, ERBB4, ERC2, ERRFI1, ESCO1, EXTL3, FAF1,
FAHD1, FAM168A, FAU, FLNA, FOS, FOXM1, FRAS1, FTH1, FTL, FXYD3, GAB2, GART, GFRA1, GIGYF2, GLRA3, GNAI2, GNAS, GNB1, GNB2, GPATCH2, GRAMD1A, GRSF1, GSPT1, GTF3A, H2AC6,
H3-3B, HACD2, HACD3, HACL2, HDGF, HIF1A, HIP1, HSH2D, HSP90B1, HSPB1, IARS2, ICA1, IFI27, IFIT1, IGFBP2, IGFBP4, IMMP2L, IQGAP1, IREB2, ISG15, ITGB5, ITM2B, ITPK1, JAK1, JARID2,
JPT1, JUP, KAZN, KCMF1, KDELR1, KDM5B, KDM6A, KIAA0319L, KIAA1217, KIF21A, KLF6, KPNA4, KRT8, LARP4B, LASP1, LEPROT, LGALS3, LGALS3BP, LITAF, LMBRD2, LOC102724023, LONRF2, LRBA, LRP10, LRRC58,
LSM4, LY6E, MACC1, MAL2, MALRD1, MAP2K2, MAP2K5, MAP4K3, MAP7D3, MAPK9, MAPKAP1, MAST4, MBOAT2, MBOAT7, MCFD2, MDGA2, MDM2, MEA1, MED12, MED13, MED13L, MIDEAS, MIMS2, MKI67, MON2,
MRPL13, MRPL30, MTFR1, MYADM, MYH9, MYL12B, MYO1E, MYO6, N4BP2L2, NAALADL2, NALF1, NCAM2, NCKAP1, NCKAP5, NCOR1, NDFIP1, NDUFB8, NEBL, NECAB1, NEMF, NF1, NFE2L2, NHERF1, NHP2, NKAIN1,
NKTR, NLN, NPAS3, NQO1, NR3C1, NR4A1, NRIP1, NUFIP2, NUP107, OAS3, OASL, OGA, OSBP2, OSBPL10, OXSR1, P2RX4, P4HB, PABPC1, PAFAH1B2, PAPSS2, PARD3, PARD6B, PARK7, PARP14, PAWR,
PCLO, PDCD4, PDE4D, PDIA4, PER2, PFN1, PGR, PHC3, PHF21A, PI4KA, PIBF1, PIK3R1, PITPNA, PLCB1, PLEC, PLEKHA7, PLIN3, PLXDC2, PLXNB2, PLXND1, PMP22, POLDIP3, POU2F1, PPM1D, PPP1R14B,
PPP2R3A, PPP4R3B, PPP6R3, PRKAR1A, PRKCSH, PROC, PRR11, PSD4, PSMB5, PSMD6, PTPN1, PTTG1IP, R3HDM1, RAB10, RAB20, RAB22A, RAB31, RAB40C, RABEP2, RACK1, RAPGEF2, RBM15, RC3H1, RCAN2, RERE,
RET, RHPN2, RIGI, RNF19A, RPL10A, RPL11, RPL12, RPL13A, RPL15, RPL18, RPL18A, RPL19, RPL21, RPL3, RPL31, RPL32, RPL34, RPL37A, RPL38, RPL6, RPL7, RPL7A, RPL8, RPLP0, RPS14,
RPS15, RPS17, RPS2, RPS21, RPS23, RPS24, RPS27, RPS3, RPS3A, RPS5, RPS6, RPS8, RPSA, RSU1, S100A11, SACK1B, SAMD8, SAMD9, SASH1, SATB2, SCAF8, SCRN1, SDHB, SEC24B, SEPHS2,
SERBP1, SERF2, SERINC5, SERPINA3, SET, SETD5, SEZ6L2, SFTPA2, SFXN1, SGMS1, SH3BP5, SIN3B, SLC16A6, SLC20A2, SLC24A3, SLC25A13, SLC30A9, SLC35E1, SLC35F5, SLC39A11, SLC39A6, SLC39A8, SLC7A2, SLC7A5, SLC9A7,
SMC3, SNRPC, SNX2, SNX29, SNX4, SP100, SPATS2L, SPDEF, SPINT1, SPTBN2, SRP72, SRPK2, SRPRA, STAM, STARD13, STAT1, STIP1, STXBP3, SUMF1, SUMF2, SUMO2, SUSD6, SYPL1, TACO1, TADA3,
TAPBP, TBC1D9B, TBL1X, TET2, TFF1, TFF3, TGOLN2, THBS1, THOC7, THUMPD2, TIMP3, TINCR, TLE5, TLK1, TM7SF2, TMBIM6, TMED10, TMED8, TMEM117, TMEM123, TMEM131, TMEM141, TMEM64, TMSB10, TMTC2,
TOP2A, TPI1, TPM4, TPR, TPX2, TRMT61B, TRPC4AP, TSPAN31, TSTD1, TUBA1B, TUBD1, UBE2H, UBE4A, UBL4A, UCP2, UFL1, UGCG, ULK1, ULK4, USP40, VHL, VIPAS39, VMP1, VPS13B, WAC,
WDR5, WDR62, WDR83OS, WIPF1, XBP1, XKR6, YME1L1, YWHAB, YWHAG, YWHAQ, YWHAZ, YY1, ZBTB37, ZBTB4, ZC3HAV1, ZCCHC10, ZMYND8, ZNF217, ZNF280D, ZNF512B, ZNF789, ZNF791, ZNF83, ZNFX1, ZSWIM6

Down-regulated or lower (497):
AAGAB, AARS1, ABCA5, ABCC5, ACACA, ACAP2, ACIN1, ADAM10, ADARB1, AGAP1, AGR2, AHI1, AK1, AKAP8L, ALKBH5, AMBRA1, AMZ1, ANK3, ANKRD11, ANKRD13C, ANKRD13D, ANKRD26, ANKS1B, ANO6, AP2M1,
APP, APPBP2, ARFGEF2, ARHGAP5, ARHGEF28, ARID1A, ARL15, ARPP19, ARRB1, ASAP1, ASCC1, ASCC2, ASH1L, ATM, ATP11A, ATP13A3, ATP8B1, ATP9A, ATXN1, ATXN10, ATXN2, ATXN7, ATXN7L1, AVL9, BACE1,
BAIAP2L1, BCAS3, BCAS4, BCL2L1, BCL2L13, BDP1, BFAR, BICD1, BMP7, BMPR2, BRCA1, BRD2, BRD3, BRD4, BRI3BP, BRIP1, BRWD1, CADM1, CALCR, CAMK2G, CARMIL1, CBFA2T2, CBX1, CCDC170, CCNT1,
CCT3, CELSR1, CELSR2, CENPI, CENPP, CHCHD3, CHD1L, CHD7, CHKA, CMIP, CMTM4, CORO1B, CTNNA1, CTSD, CUX1, CYB5B, CYBA, DCAF10, DCAF7, DCBLD2, DCDC2, DDX39B, DDX46, DENR, DHRS7B,
DHTKD1, DIAPH1, DIAPH2, DIDO1, DIP2A, DLG1, DLG5, DNAJC1, DNAJC22, DNASE1L1, DNM1L, DNM2, DNMBP, DNMT1, DOCK7, DOCK9, DPP8, DPY19L4, DSCAM, DTNA, DTNB, DYNC2I1, ECE1, EEF2, EEF2K,
EHMT1, EIF4A1, EIF4B, EIF4G1, EIF4G3, ELOF1, ENO1, EP400, ESR1, EVI5, FANCA, FCHSD2, FDPS, FIGN, FOCAD, FOXJ3, FOXK2, FOXP1, FOXRED2, FRYL, FZR1, GABPB2, GALNT10, GANAB, GATA3,
GATAD2A, GEMIN5, GK5, GLYR1, GMDS, GNAQ, GPATCH8, GPD1L, GPR137C, GRB2, GREB1L, GRHL2, GSE1, GSK3B, GTF2I, GYS1, HEATR5A, HECTD4, HERC1, HERC2, HERC4, HLCS, HMGCS1, HMOX2, HNRNPD,
HNRNPF, HNRNPU, HS3ST3A1, HS6ST3, HSDL2, HSP90AB1, HSPH1, IDH2, IGBP1, IGF1R, IGFBP5, ILF3, ILRUN, INTS2, INTS6, ITCH, ITGB4, ITPRID2, IWS1, JUND, KANTR, KDM2B, KIF13A, KMT2C, KMT2E,
KRT18, KRT19, KTN1, KYNU, LAMA5, LARGE1, LARP4, LATS1, LIN54, LLGL2, LMNB1, LOC112694756, LPCAT1, LRIG1, LRRFIP1, LYPD6B, MACF1, MACROD1, MACROD2, MAD1L1, MAP2K1, MAP3K2, MAP3K20, MARK4, MBTPS1,
MCM10, MCM5, MED15, MED27, METTL2A, MICU2, MLPH, MMS19, MOB1B, MROH1, MSH6, MTHFD1L, MUC16, MYO5A, MYO5C, MZT2A, NAP1L4, NCOA3, NDUFS1, NELFCD, NFE2L1, NFIB, NHSL1, NINL, NIPAL2,
NLK, NMD3, NOC2L, NPNT, NR2C2, NR2F2, NRCAM, NRF1, NRG3, NRP1, NSD3, NSMCE2, NT5C2, NTN1, NUCKS1, NUMB, NUP58, NVL, ODF2, ORAI2, OS9, OSBPL1A, OSBPL8, OXR1, PAFAH1B1,
PARD3B, PBX1, PCDHB16, PCSK6, PDE7A, PDE8A, PDS5A, PEAK1, PERP, PHF14, PICALM, PIEZO1, PIK3CB, PITPNC1, PKN1, PKP4, PLCG1, PLEKHA6, PMEPA1, POC5, POGZ, POLA1, POLK, PPA2, PPM1E,
PRKAR2A, PRKD2, PRKRIP1, PRLR, PRPF3, PRPF6, PRRC2B, PSD3, PSEN1, PSMA5, PTBP3, PTK2, PTPN12, PTPRF, PTPRG, PUM2, QKI, QRICH1, RAB11FIP3, RAB3GAP2, RAB7A, RABGAP1L, RABL6, RAD51B, RANBP9,
RANGAP1, RAPH1, RASSF8, RB1CC1, RBM12B, RBM28, RBM39, RBM4B, RC3H2, REEP3, RERG, REV3L, RFC2, RHEB, RHOBTB3, RILPL1, RIMS2, RMDN1, RNASE1, RNASE3, RNF115, RNF13, RNF130, RNF168, RNF216,
RNF24, RPL35, RPS10, RSL1D1, RSL24D1, RUNDC1, RUNX1, RUSC2, RXRA, SCAI, SCMH1, SDCCAG8, SEC11A, SELENOI, SEMA3C, SEMA4B, SENP6, SEPTIN6, SEPTIN7, SF3B3, SFMBT2, SIN3A, SIPA1L2, SIPA1L3, SKA2,
SLC12A2, SLC25A2, SLC25A43, SLC25A5, SLC27A2, SLC35B1, SLC35E2B, SLC3A2, SLC4A7, SLC9A2, SLF2, SMARCA4, SMG6, SMIM14, SMIM44, SMURF1, SMURF2, SMYD3, SNRNP40, SNTB2, SNX19, SPAG9, SPATS2, SPG7, SPIRE1,
SPPL2A, SREBF2, SRGAP1, SRRM2, SRSF10, SS18L1, STAG2, STK24, STOX2, STXBP5, SUGP2, SULF2, SUN1, SYCP2, SYNE2, SYTL2, TANC1, TANC2, TASOR2, TATDN1, TBC1D12, TBC1D15, TBC1D5, TBC1D9, TBL1XR1,
TCF12, TENM3, TEX2, TGFB2, THRB, THSD4, TIAM1, TM2D1, TM7SF3, TMCC1, TMEM120B, TMEM150C, TMEM161B, TMEM178B, TMEM245, TMEM44, TMEM87B, TMLHE, TMOD3, TNPO2, TNRC18, TOP3A, TOP6BL, TPD52L1, TPRN,
TRAPPC9, TRIP12, TRPS1, TSC22D1, TSC22D2, TSPAN15, TTC6, TUBB4B, UBAC2, UBAP2, UBE2D3, UBE3C, UBN1, UBQLN1, UBR2, UBXN7, UPF2, USP13, USP54, USP9X, VCP, VPS13A, VPS13D, VPS41, VPS51,
VSIG10, VTA1, VTI1A, WASHC2A, WASHC5, WDR20, WWOX, XPO6, XRCC3, XRCC4, YTHDC1, ZC3H3, ZCCHC14, ZFAND3, ZMYM2, ZMYND11, ZNF367, ZNF609, ZNF730, ZNRF1, ZNRF3, ZZZ3
